Gene list: BRD-K84085265_-666_HT29_6.0_h_10.0_um
Species: Homo sapiens
Database: Harmonizome dataset LINCS L1000 CMAP Signatures of Differentially Expressed Genes for Small Molecules
Set type: small molecule perturbation
Association: gene-small molecule associations by differential expression of gene following small molecule perturbation
Measurement: gene expression by L1000 assay

Increased expression (7):
- RASGRP1 (RAS guanyl releasing protein 1)
- NPTX2 (neuronal pentraxin 2)
- TOB1 (transducer of ERBB2, 1)
- G6PD (glucose-6-phosphate dehydrogenase)
- 1060P11.3
- QPRT (quinolinate phosphoribosyltransferase)
- SLPI (secretory leukocyte peptidase inhibitor)

Decreased expression (23):
AKAP12, ALCAM, DUSP6, FHL2, FOSB, FOSL1, G0S2, HBEGF, HMGCS1, ID4, INPP1, ISG20, MAFF, MBNL2, MYC, PHLDA1, PTGS2, SERPINB2, SPRY2, VCAN, VIM, WEE1, XIST
